Gene list: LRRC20
Species: Homo sapiens
Database: Harmonizome dataset CM4AI KOLF21J CRISPRi Gene Perturbation Atlas
Description: leucine rich repeat containing 20.  (NCBI Entrez Gene Database, 55222)
Set type: gene perturbation
Association: gene-gene perturbation associations by differential expression of gene A following perturbation of gene B
Measurement: gene expression by RNA-seq

Increased expression (298):
CPED1 SDS ANKRD7 CTSS IFIH1 DND1 SVEP1 HIPK4 PSORS1C2 SPEF2 GC LRRC3 IFNK CA1 TRPV6 SNPH PTGER2 HCST C2orf80 ZNF324B TRIM7 LCP1 ADAM8 PIRT CD1D
CFAP107 CFAP276 C19orf67 FAM110D MYL3 HS3ST6 PLA2G4B F2RL2 SPRR2F ALDH3B1 ITIH2 SCIN CNTF COL8A1 RIN1 WAS SPACDR POU2AF3 NOTCH2NLA ADTRP PDIA2 UGT1A8 GLUD2 ADAMTS15 MBLAC1
SKOR2 MYBPC3 AZGP1 SSMEM1 DSG3 HBA1 ASB10 ADH1A FOXR1 SPINK14 ATOH1 MYO16 GALR2 HMX2 CD68 ETV7 CSNK2A3 PRSS36 TTLL8 HCRTR2 REN TRIM77 SLC39A5 SLC39A2 SLC5A11
FAM221B ADGB CLDN14 DNAAF2 MAGEA4 LIPT2-AS1 LMNTD1 WDR64 TREX2 DOK2 GATA1 DLK1 FRK ZNF121 OOSP1 ADIG BARX1 NR0B1 LMNTD2 ANO3 H3-7 SMIM35 IHO1 SPEM2 TAFA3
GPRASP3 MRM2 GGTA1 H1-6 ELFN2 CXCL13 PKD2L1 CACNG2 CCR9 IL12RB1 ZNF436 CETN3 TMPRSS11F HRH1 RNF17 FAM167B GPR55 SLC26A9 FBXL8 NPPB CELF6 CDX1 KLHL33 EXOC3L1 SH3TC2
PGC TLR2 C1orf162 S1PR1 SIM2 CALCA CLIP4 NXPE1 CLDN5 GGT5 BTC CLEC1A STAB2 STAB1 SCNN1B C17orf107 TPPP3 GAL3ST2 SLA2 ARL9 SHOX2 UPK1A AGAP2 CIDEA ABHD1
SEL1L2 RGS4 IGLL1 NT5C1B KIF4B PRSS51 PRSS54 SIGLEC11 TCF21 OPRK1 GABRR3 MXRA5 CYP2A6 TIGD3 PDZRN4 SERPINA5 KLF1 SLC32A1 FOXRED2 C2CD4D GOLGA6C DRD3 AADAC ARR3 C4orf50
IL9R PTPN20 CERKL CFAP47 BTNL3 BTNL8 AQP8 KLK6 AQP3 NPHS2 LPAR5 PRR29 C5orf46 CD109 NLRP7 POPDC2 DNAH8 LMX1B FAM151A PLA2G2C MSMP NKPD1 LRRN4 CD34 HIC1
SPAG6 OR52N4 SLC10A6 PCDHGA11 LRRC24 GOLGA8H ZNF831 TWIST1 TEX29 KCNK15 WBP2NL GPC2 GRAP2 VTCN1 CD8A NAT16 ITPKA APOL3 HHIPL2 NMBR NEURL1B OR10G4 SLX1B SLC51B NELL1
IFNE CFAP126 ERP27 CIB4 GRHL3 PRMT6 TRIM47 TMEM106C ZNF518A SRPRA RNF212 PCNT EIF2AK4 EXT1 MTHFD2L ITFG2 GCSH VPS29 IRAK3 LYPLA1 EIF4E3 TOP6BL UBQLN4 TMPPE CALY
SLC12A5 NPHP4 RNF11 RAB40C LOC124903233 CHRNA3 PRPF40A PRSS27 SMCR8 CYP2A13 RSPH9 ZNF575 MBD3 EID2B POP4 ZNF324 DBNL CMC4 ZNF57 UBAP2 OMG EXOSC10 CWC25 PLEKHG4 NINJ2
MEF2D ZWILCH HNRNPLL TMEM65 FAM3A FARS2 FBXO31 CMIP UPF3B NHLRC2 TNS3 STMN3 SPICE1 PHF11 ATPAF1 HYDIN UAP1 NUDCD3 HLA-F RNF103 FEZ1 GPLD1 MAL2

Decreased expression (121):
- RIC8A (RIC8 guanine nucleotide exchange factor A)
- SLF1 (SMC5/6 complex localization factor 1)
- ABCG4 (ATP binding cassette subfamily G member 4)
- GSG1 (germ cell associated 1)
- PHYHIPL (phytanoyl-CoA 2-hydroxylase interacting protein like)
- C1R (complement C1r)
- PTK6 (protein tyrosine kinase 6)
- MASTL (microtubule associated serine/threonine kinase like)
- SNAI2 (snail family transcriptional repressor 2)
- IFT57 (intraflagellar transport 57)
- MMP19 (matrix metallopeptidase 19)
- SMG1 (SMG1 nonsense mediated mRNA decay associated PI3K related kinase)
- ZNF316 (zinc finger protein 316)
- CACNA2D4 (calcium voltage-gated channel auxiliary subunit alpha2delta 4)
- FGF14 (fibroblast growth factor 14)
- SFTPD (surfactant protein D)
- BIRC5 (baculoviral IAP repeat containing 5)
- STYXL2 (serine/threonine/tyrosine interacting like 2)
- CCER2 (coiled-coil glutamate rich protein 2)
- FMO3 (flavin containing dimethylaniline monoxygenase 3)
- REP15 (RAB15 effector protein)
- CATSPERD (catsper channel auxiliary subunit delta)
- MYZAP (myocardial zonula adherens protein)
- ZBTB12 (zinc finger and BTB domain containing 12)
- COX6B1 (cytochrome c oxidase subunit 6B1)
- LURAP1L (leucine rich adaptor protein 1 like)
- ROBO3 (roundabout guidance receptor 3)
- EGFL6 (EGF like domain multiple 6)
- PKD1L1 (polycystin 1 like 1, transient receptor potential channel interacting)
- DRICH1 (aspartate rich 1)
- LILRB3 (leukocyte immunoglobulin like receptor B3)
- FGF18 (fibroblast growth factor 18)
- PAQR6 (progestin and adipoQ receptor family member 6)
- INHA (inhibin subunit alpha)
- RIPPLY2 (ripply transcriptional repressor 2)
- CDK20 (cyclin dependent kinase 20)
- LRRC20 (leucine rich repeat containing 20)
- CCDC170 (coiled-coil domain containing 170)
- LYG2 (lysozyme g2)
- STRC (stereocilin)
- NTSR1 (neurotensin receptor 1)
- RAB3IL1 (RAB3A interacting protein like 1)
- SPATA12 (spermatogenesis associated 12)
- SLC14A2 (solute carrier family 14 member 2)
- COXFA4 (cytochrome c oxidase associated subunit FA4)
- CFAP410 (cilia and flagella associated protein 410)
- DNAJB7 (DnaJ heat shock protein family (Hsp40) member B7)
- EIF1B (eukaryotic translation initiation factor 1B)
- MAGI3 (membrane associated guanylate kinase, WW and PDZ domain containing 3)
- MMRN2 (multimerin 2)
- CYFIP1 (cytoplasmic FMR1 interacting protein 1)
- RPL37 (ribosomal protein L37)
- RBM8A (RNA binding motif protein 8A)
- RAB5B (RAB5B, member RAS oncogene family)
- CA8 (carbonic anhydrase 8 (inactive))
- C1QTNF4 (C1q and TNF related 4)
- PRPH2 (peripherin 2)
- LAMB2 (laminin subunit beta 2)
- KLHL17 (kelch like family member 17)
- KIFC2 (kinesin family member C2)
- ZNF101 (zinc finger protein 101)
- NIPSNAP3A (nipsnap homolog 3A)
- RNF208 (ring finger protein 208)
- FERMT2 (FERM domain containing kindlin 2)
- USP7 (ubiquitin specific peptidase 7)
- BORCS5 (BLOC-1 related complex subunit 5)
- PEX5 (peroxisomal biogenesis factor 5)
- ACTR2 (actin related protein 2)
- FABP6 (fatty acid binding protein 6)
- H2BC8 (H2B clustered histone 8)
- CCDC60 (coiled-coil domain containing 60)
- CHTF18 (chromosome transmission fidelity factor 18)
- LITAF (lipopolysaccharide induced TNF factor)
- XPO1 (exportin 1)
- NOXA1 (NADPH oxidase activator 1)
- UAP1L1 (UDP-N-acetylglucosamine pyrophosphorylase 1 like 1)
- CADPS (calcium dependent secretion activator)
- AP3B2 (adaptor related protein complex 3 subunit beta 2)
- CA4 (carbonic anhydrase 4)
- DRC3 (dynein regulatory complex subunit 3)
- SPTLC3 (serine palmitoyltransferase long chain base subunit 3)
- ADGRD2 (adhesion G protein-coupled receptor D2)
- RNF150 (ring finger protein 150)
- RAB1A (RAB1A, member RAS oncogene family)
- LPAR4 (lysophosphatidic acid receptor 4)
- TBL3 (transducin beta like 3)
- ACP5 (acid phosphatase 5, tartrate resistant)
- SMN1 (survival of motor neuron 1, telomeric)
- ACSBG1 (acyl-CoA synthetase bubblegum family member 1)
- DRC11 (dynein regulatory complex subunit 11)
- NTHL1 (nth like DNA glycosylase 1)
- RPS8 (ribosomal protein S8)
- DYDC2 (DPY30 domain containing 2)
- RPL38 (ribosomal protein L38)
- TELO2 (telomere maintenance 2)
- WDR12 (WD repeat domain 12)
- ATP9A (ATPase phospholipid transporting 9A)
- NOMO2 (NODAL modulator 2)
- PSMA2 (proteasome 20S subunit alpha 2)
- MOAP1 (modulator of apoptosis 1)
- TPCN2 (two pore segment channel 2)
- SLC15A2 (solute carrier family 15 member 2)
- PRKACA (protein kinase cAMP-activated catalytic subunit alpha)
- ZNF500 (zinc finger protein 500)
- MRPS26 (mitochondrial ribosomal protein S26)
- RFX7 (regulatory factor X7)
- RPS26 (ribosomal protein S26)
- PKIA (cAMP-dependent protein kinase inhibitor alpha)
- BICDL1 (BICD family like cargo adaptor 1)
- CCDC122 (coiled-coil domain containing 122)
- ANO5 (anoctamin 5)
- TUBA4A (tubulin alpha 4a)
- RAD21 (RAD21 cohesin complex component)
- PSRC1 (proline and serine rich coiled-coil 1)
- FAM13B (family with sequence similarity 13 member B)
- SUCLA2 (succinate-CoA ligase ADP-forming subunit beta)
- DVL1 (dishevelled segment polarity protein 1)
- LSM11 (LSM11, U7 small nuclear RNA associated)
- ZNF658 (zinc finger protein 658)
- FUT8 (fucosyltransferase 8)
- ELOB (elongin B)
